Organism: Homo sapiens
Source: Enrichr library RummaGEO DrugPerturbations 2025
Set type: genes differentially expressed after treatment with a drug or compound
Resource: https://rummageo.com/

Up-regulated or higher (1432):
AAAS, ABAT, ABCA12, ABCA3, ABHD12, ABHD14A, ABHD4, ABHD8, ABL1, ABLIM1, ACAD10, ACKR4, ACOD1, ACOT11, ACTR1B, ADAMTS19, ADAMTSL1, ADAT1, ADCYAP1R1, ADD1, ADGRG1, ADH1C, ADI1, ADM, ADM5,
ADNP, ADPRS, AFF2, AGTR1, AIFM3, AJM1, AKAP1, AKR1C1, AKR1C2, AKR7A2, AKT1S1, ALDH16A1, ALG1, ALG12, ALKBH7, ALYREF, AMH, AMMECR1, AMOT, ANGEL2, ANGPT1, ANGPTL4, ANKFY1, ANKRD30BL, ANKRD44,
ANKRD52, ANKRD9, ANO8, ANTXR1, AP3B2, AP5Z1, APBA1, APH1A, APH1B, APOE, ARFGAP2, ARHGAP4, ARHGEF11, ARHGEF17, ARHGEF26, ARHGEF28, ARHGEF7, ARID1A, ARID1B, ARID2, ARL17B, ARL4C, ARL6IP1, ARMC5, ARMC6,
ARMH3, ARNT2, ARPC1A, ARPC4-TTLL3, ARPIN-AP3S2, ARRDC3, ARSL, ARTN, ASCL1, ASIC4, ATF5, ATF7IP, ATG13, ATG4D, ATM, ATOH8, ATP13A1, ATP5IF1, ATP6AP1, ATP6V0E2, ATP6V1G2, ATP9A, ATRAID, ATXN7L2, ATXN7L3B,
AUTS2, AVEN, B3GALT2, B3GALT6, B3GAT3, B4GALNT1, BABAM1, BAG1, BCAR1, BCL2L1, BCL7A, BCL7B, BCL7C, BCOR, BCR, BEND3, BEND5, BID, BIRC5, BIVM, BMERB1, BMF, BMP1, BMPR1B, BNC2,
BRD2, BRD4, BRD8, BRF2, BRINP3, BRIP1, BRPF3, BTBD6, BTG1, C11orf68, C11orf96, C12orf57, C14orf132, C16orf89, C19orf25, C1orf122, C1orf216, C1orf56, C1QTNF6, C21orf140, C21orf58, C5, C5orf24, C6orf47, C8orf82,
CABLES2, CACFD1, CACHD1, CACNA2D1, CADM2, CADPS, CALY, CAMK4, CAND2, CAPNS1, CARD8, CASC3, CBLN2, CBX5, CCAR2, CCDC102A, CCDC106, CCDC122, CCDC142, CCDC171, CCDC22, CCDC28B, CCDC60, CCDC71L, CCND1,
CD276, CD2BP2, CDAN1, CDC42EP4, CDCA5, CDH10, CDH18, CDH8, CDIP1, CDK2AP1, CDK4, CDK6, CDKN1B, CDKN2C, CEBPD, CENPB, CENPM, CENPO, CEP15, CERK, CERKL, CERS2, CFAP58, CHD3, CHGA,
CHGB, CHI3L2, CHPF, CHRM2, CHRM4, CHRNA3, CHRNB2, CHRNB4, CHRND, CHST14, CHST15, CHST3, CHURC1-FNTB, CIMIP2A, CIMIP7, CIRBP, CKMT1B, CLK4, CLN6, CLPB, CLTA, CLU, CNIH2, CNKSR3, CNNM2,
CNNM3, CNOT9, CNPPD1, CNRIP1, CNTF, CNTN5, CNTRL, COCH, COG1, COG4, COG8, COL11A1, COL14A1, COL3A1, COL6A6, COLEC11, COMMD4, COMMD9, COPA, COPE, COQ4, COQ9, CPA4, CPB1, CPLANE1,
CPLX1, CPPED1, CPSF4, CPSF4L, CPSF7, CPXM1, CRACD, CRB2, CREB3L4, CREBBP, CREBRF, CRMP1, CS, CTCF, CTDSP1, CTNND1, CUL7, CUX1, CXXC5, CYB561A3, CYB5D2, CYB5R5, CYP20A1, CYP4V2, CZIB,
DAB2IP, DACH1, DAG1, DAPK1, DAPK2, DAXX, DBH, DBN1, DBNL, DCAF16, DCHS1, DCN, DCTN5, DCX, DDB1, DDR1, DDX17, DDX19A, DDX39A, DDX39B, DDX5, DDX56, DDX6, DEDD, DELE1,
DGCR2, DGCR6L, DGKZ, DHCR24, DHRS13, DHRS2, DHX8, DHX9, DIAPH1, DIDO1, DIPK2A, DISP3, DLC1, DLG5, DLL3, DMAC2, DMRTC2, DMTN, DNAJB12, DNAJC15, DNAJC9, DOK2, DOK4, DPEP3, DPM2,
DPYSL2, DPYSL4, DPYSL5, DQX1, DRC8, DSCAM, DTL, DTNBP1, DTX3, DTX3L, DTYMK, DUOX1, DUS3L, DUS4L-BCAP29, DUSP2, DUSP28, DVL2, DVL3, DYNC2I2, DYNLL2, DYNLRB1, DYRK1A, DYRK1B, E2F2, E2F3,
E2F7, E2F8, EBF4, ECH1, ECI1, ECSIT, EEF1B2, EEF1G, EEFSEC, EFEMP2, EGLN3, EHMT2, EIF4EBP2, EIF4G2, ELAVL3, ELMO2, ELP6, EMC10, EMILIN2, EML5, EMP2, ENC1, ENDOG, ENOX1, ENPP6,
ENSA, EP300, EPAS1, EPC1, EPC2, EPHA5, EPHB4, EPN1, ERBB4, ERCC1, ERICH3, ERVK3-1, ESPL1, ESPNL, EXO5, EXOC3L1, EXOC4, EXOC7, EXOSC10, EXOSC6, EYA4, EYS, F8A1, F8A2, F8A3,
FAF2, FAIM, FAM107B, FAM110A, FAM13B, FAM168A, FAM169A, FAM53B, FAM89B, FANCC, FANCD2, FANCG, FARSA, FASTK, FAXC, FBN2, FBP1, FBXL18, FBXL19, FBXO10, FBXO42, FBXO8, FBXW4, FBXW5, FBXW7,
FBXW8, FEN1, FES, FGF11, FGFR2, FGGY, FHIP1A, FHL2, FIBP, FIS1, FIZ1, FKRP, FLCN, FLOT2, FLRT3, FLT4, FN1, FN3K, FNDC5, FNIP2, FOSB, FOXM1, FOXO3, FOXR2, FOXRED2,
FPGS, FREM2, FRMD4B, FRMD8, FRMPD1, FSD1, FUZ, FXYD6-FXYD2, FZD1, GAB2, GABARAP, GABRG1, GABRQ, GALNT6, GANAB, GAP43, GAS1, GAS2, GATA2, GATA3, GATAD2B, GBX2, GDAP1, GFER, GFRA2,
GJD3, GLCCI1, GLIS2, GLOD4, GLYCTK, GLYR1, GNAO1, GNG4, GNPTG, GOSR2, GPANK1, GPATCH3, GPER1, GPHN, GPM6A, GPR137, GPR161, GPR27, GPR61, GPRIN1, GPS2, GREB1, GREB1L, GRIA4, GRIN3A,
GRK3, GRK5, GSE1, GTF2I, GTF2IRD2B, GTF3C6, GTPBP1, GTSE1, GUCD1, H1-2, H1-4, H1-5, H2AC11, H2AC14, H2AC19, H2AC21, H2AC4, H2AC6, H2AX, H2AZ2, H2BC12, H2BC13, H2BC14, H2BC15, H2BC18,
H2BC26, H2BC4, H2BC5, H3C13, H3C7, H4C15, HAND1, HAPSTR1, HARS1, HAS2, HASPIN, HAUS5, HCFC1, HCN3, HDAC5, HDAC6, HDLBP, HEATR5A, HERC1, HERC2, HES6, HEXIM2, HGSNAT, HILPDA, HINT2,
HIRIP3, HLA-DMA, HMGN2, HMX3, HNRNPK, HOXB6, HP1BP3, HRK, IBA57, ICA1, ICMT, ID1, ID2, ID3, IDH2, IDUA, IGFBP4, IGFBPL1, IGSF1, IGSF11, IL11RA, IL18BP, INA, ING4, ING5,
INKA2, INPP4B, INPPL1, INSM2, INSYN1, INTS15, INTS7, IPO9, IQGAP3, IRF1, IRF2BP1, IRF2BP2, IRGQ, IRX3, ISLR, ISLR2, ISOC1, ITFG2, ITGA4, ITPA, IVD, IZUMO4, JAM2, JMJD8, JOSD2,
JPT2, JRK, JUN, JUP, KALRN, KANSL1, KANSL1L, KANSL3, KAT8, KAZALD1, KBTBD4, KBTBD7, KCNJ11, KCNK2, KCNQ5, KCTD1, KCTD15, KCTD16, KCTD7, KDM3B, KDM6A, KEAP1, KIF18B, KIF22, KIF26B,
KIF4A, KIFC1, KISS1R, KLF2, KLF6, KLF7, KLHDC3, KLHL11, KLHL21, KLHL23, KLHL42, KMT2B, KRABD2, KREMEN1, LANCL1, LANCL2, LBX2, LCMT2, LDLRAD4, LGALS4, LGR4, LIMK2, LIN7B, LMCD1, LMF2,
LMNB1, LMNB2, LPCAT1, LRATD2, LRCH3, LRFN4, LRIG1, LRP11, LRRC24, LRRC37A3, LRRC37B, LRRC41, LRRC53, LRRC8A, LRRN3, LRSAM1, LTK, LYPLA2, LZTR1, MAB21L1, MACROH2A1, MACROH2A2, MAEA, MAFB, MAGEA10,
MAGED4, MAGI2, MAMDC2, MAML1, MAML3, MAN1B1, MANEAL, MAP3K15, MAP3K20, MAP6, MAPK11, MAPK13, MAPK8IP2, MARCHF8, MARCKSL1, MARVELD1, MAU2, MBD1, MBNL3, MCC, MCCD1, MCF2L, MCM5, MCM7, MCRIP1,
MDK, MECP2, MED12, MED16, MED17, MED29, MEIS1, MEPCE, METAP1, MFAP4, MFSD11, MFSD6, MINDY4, MLLT6, MLXIP, MMP15, MMP2, MMP24OS, MPDU1, MPND, MRPL13, MRPL49, MRPS11, MRPS16, MRPS18B,
MSI2, MSRA, MSX2, MTARC1, MTCL2, MTHFR, MTURN, MUC1, MVB12B, MVP, MYBPC1, MYL10, MYL6, MYO19, MYO7A, MYOM2, MZF1, N4BP2, NAA38, NAALAD2, NABP2, NAPSA, NAV1, NAV2, NBPF1,
NCAM2, NCAPH, NCAPH2, NCDN, NCOA1, NCOA2, NCOA5, NCR3LG1, NCSTN, NDE1, NDST1, NDST3, NDUFB11, NDUFB2, NECTIN4, NEGR1, NEK7, NEK8, NELL2, NETO2, NEURL1B, NEUROD1, NFE2L1, NFIB, NFKBIA,
NFYC, NGRN, NHEJ1, NHSL2, NKAIN1, NKIRAS2, NKX2-6, NLGN1, NLGN2, NLRP4, NNT, NOD1, NOMO1, NOMO3, NONO, NOTCH3, NPB, NPEPPS, NREP, NRM, NT5C, NTN3, NTNG2, NTRK3, NUAK2,
NUBP2, NUCB1, NUDCD3, NUMA1, NUP210, NUP214, NUSAP1, NUTM2A, NUTM2E, NUTM2G, NXPH1, OBSL1, OGG1, OLFM1, OLFM3, OLFML3, ONECUT2, OPRD1, OR4F21, ORC6, OS9, OTOG, OTX1, OVCA2, P4HB,
PABPN1, PANK1, PANO1, PAQR4, PARD3B, PARP16, PATZ1, PBLD, PBRM1, PBXIP1, PCBD1, PCBD2, PCBP2, PCDH10, PCDH20, PCDH9, PCDHA3, PCDHB14, PCDHB15, PCDHB2, PCDHB9, PCDHGA1, PCGF1, PCNT, PCOLCE,
PCSK1N, PCYOX1L, PCYT1A, PDCD4, PDK2, PDPK1, PDPR, PDSS1, PDZD2, PEDS1, PEG10, PERP, PEX12, PEX26, PEX39, PGAM2, PGAP2, PGAP3, PGLS, PGM1, PHACTR4, PHC2, PHF12, PHF2, PHF8,
PHLDA3, PHOX2A, PHOX2B, PHPT1, PHYHD1, PI4KA, PIANP, PICK1, PIGW, PIK3R2, PIP5K1B, PIP5KL1, PIPOX, PLEKHG2, PLEKHG4, PLEKHG4B, PLEKHJ1, PLEKHO1, PLPP4, PLSCR5, PM20D1, PMEPA1, PMF1-BGLAP, PMS2, PNKD,
POGK, POLD1, POLR2A, POLR2C, POLR3C, POMK, POMZP3, POTEF, POU2F1, PPAN-P2RY11, PPIL2, PPIP5K1, PPM1D, PPME1, PPP1R11, PPP1R3E, PPP1R8, PPP2R1A, PPP4R1, PQBP1, PRCC, PRDM11, PRDM5, PRDX2, PRKAB1,
PRKAR1B, PRKCA, PRKD1, PRKRA, PRMT2, PRMT6, PRPF8, PRPH2, PRR22, PSKH1, PSPC1, PTCH1, PTCHD1, PTGER1, PTGES2, PTGES3L, PTK2B, PTN, PTOV1, PTPN13, PTPN6, PTPRA, PTPRD, PTPRQ, PTRHD1,
PTTG1IP, PXMP2, PYGB, PYGO2, QARS1, QRICH1, R3HCC1, RAB1B, RAB39A, RAB43, RABEP2, RABL6, RACK1, RADIL, RALGAPA1, RALGDS, RALY, RALYL, RANBP10, RANBP3, RANGAP1, RAPGEF1, RASAL2, RASL11A, RAVER1,
RBM14-RBM4, RBM15B, RBM22, RBM23, RBM3, RBM39, RBM4, RBM5, RBM8A, RBMS3, RCC1L, RCOR2, RDH5, REC8, RFC2, RGPD3, RGS4, RHBDD2, RHNO1, RHOB, RHOBTB2, RIMKLA, RIMS3, RING1, RIPK1,
RMND5B, RNASEH2C, RNF103-CHMP3, RNF145, RNF20, RNF38, RNF5, RNPEPL1, ROBO2, ROGDI, RORC, RP9, RPL10A, RPL13A, RPL15, RPL18, RPL18A, RPL27A, RPL29, RPL32, RPL36, RPL37, RPL37A, RPL41, RPRD2,
RPS11, RPS14, RPS15, RPS18, RPS19, RPS27, RPS4X, RPS8, RRAGA, RSPRY1, RTKN, RTL8B, RTL8C, RTN2, RUNDC3A, RUNX1T1, RUSC1, RXRA, RYR2, S1PR3, SAC3D1, SAMD1, SAMD11, SAPCD2, SARM1,
SARS2, SATB1, SAYSD1, SCAMP2, SCAMP3, SCAMP5, SCAND1, SCARA3, SCGN, SCN2A, SCRIB, SCUBE1, SDC1, SDK1, SEC23B, SEC61A1, SECTM1, SELENBP1, SEMA3B, SEMA6A, SEMA6D, SEPHS1, SEPTIN3, SEPTIN8, SERPINF1,
SESN1, SESN3, SETD1A, SF1, SF3A1, SF3A2, SF3B3, SF3B4, SFT2D2, SGPL1, SGSM2, SH2B1, SH3D19, SHD, SHPK, SHROOM1, SHROOM3, SIAH1, SIPA1L2, SIVA1, SIX3, SKA3, SLC12A5, SLC25A22, SLC25A23,
SLC25A34, SLC25A38, SLC25A45, SLC25A6, SLC27A3, SLC29A4, SLC35A4, SLC35E2B, SLC38A10, SLC38A4, SLC46A1, SLC49A4, SLC4A8, SLC5A6, SLC5A7, SLC68A1, SLC6A2, SLC8A1, SLC9A3, SLIT3, SMAD6, SMAD7, SMAD9, SMAGP, SMARCC2,
SMARCD1, SMG5, SMG6, SMG9, SMIM10L1, SMOX, SMPD4, SNAI1, SNRK, SNRPB, SNRPD3, SNX15, SNX17, SOBP, SOCS1, SOCS2, SORCS1, SOX4, SPAG5, SPATA31H1, SPC24, SPCS3, SPIRE2, SPNS1, SPOCK3,
SPON2, SPOPL, SPRYD4, SPSB4, SRGAP1, SRRM2, SRRT, SRSF2, SRSF6, SS18, SSBP2, SSBP3, SSTR2, ST20-MTHFS, ST3GAL3, ST6GALNAC5, ST8SIA2, STAC, STARD7, STC1, STH, STK11IP, STK25, STK35, STMN3,
STPG4, STS, SUGP1, SULF2, SUN2, SUPT5H, SUPT6H, SYDE1, SYN2, SYNM, SYNPO, SYP, SYT17, SZRD1, TACC2, TACR1, TAF6L, TAGLN3, TBC1D2B, TBCB, TBX20, TBX3, TCEA2, TCEANC2, TCF19,
TCF25, TCTA, TEAD1, TEAD2, TEDC2, TEF, TEN1, TENM3, TERF2IP, TET3, TEX261, TFEC, THAP11, THBS3, THOC6, TIA1, TICRR, TIGD1, TIGD5, TIMCC, TIMELESS, TIMM8B, TIRAP, TJAP1, TLCD3A,
TLE3, TLE5, TLK2, TLL2, TLN1, TLN2, TLX2, TM7SF2, TM7SF3, TMEFF2, TMEM121B, TMEM129, TMEM130, TMEM131, TMEM151A, TMEM169, TMEM18, TMEM198, TMEM207, TMEM222, TMEM240, TMEM62, TMEM80, TMEM87A, TMEM98,
TMIGD2, TMOD2, TMPRSS15, TMPRSS7, TNKS, TNNI1, TNRC18, TNRC6C, TOE1, TONSL, TOP3A, TOR1A, TOR2A, TOR3A, TOX, TP53, TP53I3, TP53INP2, TP73, TPD52L2, TPGS1, TPM1, TPTE, TRAM1L1, TRERF1,
TRHDE, TRIB1, TRIM28, TRIOBP, TRIR, TRMT112, TRO, TROAP, TRPA1, TRUB2, TSC2, TSC22D1, TSPAN11, TSPAN3, TSPYL4, TSSC4, TTC8, TTLL2, TUBB, TULP4, TXLNA, TXNIP, TYMS, TYRO3, TZMP1,
U2AF1L4, U2AF2, UBA52, UBAC1, UBAP2L, UBE2C, UBE2D4, UBE2L6, UBE2R2, UBE2Z, UBFD1, UBIAD1, UBL7, UBTF, UBXN6, UCK1, UCKL1, UFC1, UFD1, UGP2, UGT1A7, ULK3, UNC5B, UNC5CL, UNC5D,
UNG, UQCC3, URGCP, URM1, UROS, USH1C, USP11, USP18, USP22, USP5, UTRN, UTS2R, VANGL2, VARS2, VEGFD, VIPR2, VPS13B, VPS28, VPS33A, VPS35L, VPS51, VPS52, VPS9D1, VSIG10, VWA7,
WARS2, WASF1, WBP1, WDR13, WDR17, WDR45, WDR6, WDR83OS, WEE1, WFIKKN1, WFIKKN2, WIZ, WNK1, WTAP, XXYLT1, YPEL3, YPEL4, ZACN, ZBTB18, ZBTB40, ZBTB8A, ZC3H14, ZC3H4, ZC3H7B, ZCCHC3,
ZDHHC15, ZFPM1, ZFTA, ZFX, ZKSCAN2, ZMIZ1, ZMYND11, ZMYND8, ZNF134, ZNF140, ZNF142, ZNF19, ZNF219, ZNF235, ZNF282, ZNF335, ZNF33A, ZNF33B, ZNF346, ZNF395, ZNF423, ZNF425, ZNF428, ZNF436, ZNF446,
ZNF462, ZNF48, ZNF496, ZNF512B, ZNF574, ZNF580, ZNF586, ZNF587B, ZNF592, ZNF618, ZNF629, ZNF660, ZNF688, ZNF704, ZNF710, ZNF713, ZNF726, ZNF74, ZNF740, ZNF747, ZNF76, ZNF768, ZNF772, ZNF776, ZNF777,
ZNF783, ZNF814, ZNF827, ZNF85, ZNRF1, ZSCAN25, ZSWIM8

Down-regulated or lower (1480):
NSUN2, AIDA, C10orf90, POT1, ALDOC, GRID1, MXI1, METRNL, C12orf75, SEPTIN6, DPYSL3, NUP155, PFKP, WDR43, HYCC1, HMBOX1, SNRNP48, ST6GAL1, TSLIG3A, CORO6, GINS4, OGFRL1, TAOK3, PLK2, SOCS5,
POP7, URI1, LGALS1, WDHD1, GTF2E2, ELOC, RIMBP2, TWF1, CSRNP3, SHC1, SREBF1, KIF3A, TAGLN2, ETS1, BAMBI, NABP1, VAPA, KIF1A, NQO2, MARCHF11, PLEKHH2, RNASEH1, SLFN12, ABCC4, GNB4,
BICD2, SFRP1, NRDC, GTF2E1, SPRED1, DDX18, MAPK6, TAF1B, GTPBP4, NUFIP2, USP40, PFDN6, ARMC9, EXOC5, DEPDC7, CPAMD8, GULP1, SIRAL2, LRIF1, YWHAQ, RLF, FAM91A1, GPR137B, KIF13B, EFR3B,
LRPPRC, BLVRA, CARMIL1, LRRFIP1, LARS1, NRG1, VASP, ASPHD1, DNAL1, KIF5C, TBL2, MAN1A1, DUSP10, SUDS3, CMPK1, NDFIP2, RNMT, MTHFD2, UQCRC2, OPN3, NRAS, PNPT1, RAB29, IGF1R, ANTXR2,
MTREX, CARS1, WIPI1, LAYN, THSD7A, TMEM170B, RASSF8, DOK7, AKR1B10, DNHD1, CHRM3, CRY1, TARS1, PDLIM5, U2SURP, HID1, LTBP1, COPG2, ARHGAP11A, MTHFD1L, MSRB2, KIF2A, PRNP, GMPS, C1D,
GTF3C3, ENDOD1, FASTKD4, MGAT4C, PALS2, FAM8A1, ITPR2, ZBTB41, DEPDC1, PRKCD, ZNF841, ARHGAP9, QSOX2, PRDX5, TLE4, SNX25, PPHLN1, STC2, SUGP2, MYL12A, SLC39A14, SH3BGRL2, LTN1, TAF1D, GTF2F2,
COPB2, TRAP1, ADAMTS1, BNIP2, ENO2, ADGRB2, NBAS, WLS, MRPL13, GBE1, SSR3, SLC12A8, PITPNA, SMC4, OTUD3, CHODL, CNKSR2, NPM1, RDX, GPR180, HDAC2, GAGE12E, NR1D1, SRFBP1, DHX15,
CSNK2A2, MAP3K1, MYO1B, SMIM13, DCPH1, MLF1, SH3GLB1, RB1CC1, SHC3, DSEL, GNPDA2, SECISBP2, LAMC3, PLTP, COASY, RAP1GAP, METTL5, CDH2, BNIP3, FZD5, HIVEP1, PDE5A, C2CD2, EIF2S3, RPS6KC1,
ZNF800, TMEM229A, PLEKHA5, ADAM15, BCCIP, GPAM, DCUN1D5, SLC39A10, SOWAHC, AGPAT3, KIF5A, BCL6, UXS1, NFXL1, KIF20B, XIRP2, PDLIM3, ABCG1, IDH3A, ZNF761, DYNC1I1, CD82, SLCO3A1, PRRC1, HLTF,
TAF13, TMEM237, DNAJC10, SLC44A1, SDHB, VEGFA, MBOAT2, SLC9D1, GOLM2, MOB4, SEM1, PPY, ZNF347, NFE2L2, CDH11, FGF14, TTC27, DIXDC1, RAI14, GSTM3, CLIP1, HLA-E, PLEKHB2, DNM3, POLR1F,
RBM24, BMS1, HSP90AA1, IL15, HSPA4L, PPID, TNS1, TUBB2B, CHORDC1, HOMER1, SAXO6, TATDN1, PELI1, TSPAN12, STX7, CLIC2, TMOD1, SLCO2B1, DHX40, CLSTN1, IGF2BP3, MFAP3L, LARP1B, NID1, OR2T2,
SCRN1, PPIG, ELMOD2, STXBP1, CHD1, SGTB, RUVBL1, PITPNM1, NEDD4L, PPP3CA, TTC3, ANXA10, CCDC167, TMX3, ARMC10, KIF5B, ARHGDIB, EHD4, TIPRL, PRKD3, SNX14, IMPDH1, SLC7A5, ROBO1, ZNF518A,
PACC1, COL6A3, HPS3, SPA17, ARL3, NEDD9, TP53I11, FLT1, YBX3, GASK1B, PDIA3, ATP6V1C1, HABP4, CNTNAP2, KCNK1, FBXW9, SLC30A9, PHLDA1, TOMM70, TRAPPC13, MAB21L2, EIF3H, OTULIN, SLC25A5, CEP162,
EFHC1, COL18A1, PYDC1, SLC25A21, HRNR, PDGFA, SSX2IP, EXOC1, RBM26, HSD17B12, TNNI3, PHTF1, CYSLTR2, CAPN2, ATP1B3, ATP11C, ESF1, SVIL, UTP11, ABRACL, SCML1, RLIM, CD99, FGD4, TRDMT1,
RDH11, BPNT1, METAP1, CYCS, EDEM3, NIPSNAP2, IARS2, ACOT9, ICAM2, NOL10, LYPD6B, MTMR6, CPNE8, DYRK3, OAF, CALD1, SAMD8, TRIB2, RGS16, ASPH, ARL4A, DOCK2, ITGA5, TASOR2, TBL1XR1,
SEC14L3, CFAP91, ZNF267, ATP6V1C2, RIT2, EHBP1, LAPTM4B, PPA2, PLEKHA8, RAI1, TPM4, NDUFAF7, B3GAT1, ZDHHC2, UBE2H, PDK3, ISY1-RAB43, LYPLAL1, MIA3, USP25, NOLC1, C1QTNF1, OSBPL2, HEY1, ASMTL,
IL21R, ANLN, MANEA, SMIM29, TMEM123, KCNAB1, ZBTB10, MORN2, EIF4E, PAPOLA, COG5, IL17RD, NCBP2, P4HA2, NECAB1, GFOD1, OSBPL6, SLCO5A1, SARAF, G2E3, COA6, DIS3, USP7, BAZ1A, MYO1D,
CAMSAP2, RRAS, KDM1A, AAMDC, AKT3, DCUN1D4, NALCN, RUVBL2, ABCA2, GBP2, CAMK2D, LONRF1, GPR3, ZNG1E, RRM2B, WASF3, C1GALT1, CCNE1, EIF2S2, EIF3M, NUP58, FBXO36, INSYN2B, HSD17B4, NEK3,
RNF144A, KIF1B, CCT6A, RPF2, PLPP6, UNC13D, BUD23, VMP1, RO60, LYAR, DYRK2, PTPRJ, S100A4, FBXL13, ST6GAL2, LAMB1, SRGAP2C, GGPS1, ENPP3, HTR4, COLGALT1, STK38L, GPR155, PDLIM4, ARHGAP18,
PPIP5K2, TRIP10, PSMD14, ARHGEF40, C17orf58, CLIC1, ITGB5, NT5DC3, KITLG, NUDT12, KRR1, SEPTIN5, NDRG4, GLS2, ZNF200, GOLGA7, PRKCI, PLCB1, IFI44L, ABCC2, LYPLA1, PCDH7, POC1B, IDS, SKAP2,
C7orf33, TNFRSF21, GNL3, SMIM30, POLR2B, MITD1, HDIP1, GMNN, NRIP3, ZNF28, NBPF15, LGR5, LHFPL2, TMED7-TICAM2, VPS26B, PHF14, TGFBI, SLC7A1, TEX19, STT3B, GPBP1, MZT1, LIG4, ATP13A3, DUSP4,
WDR76, PSIP1, BRMS1L, TBX2, VCAN, SYT9, TBK1, MAOB, TSEN15, PRKCSH, EGLN1, COQ3, RFK, INTS8, STXBP3, NCKAP1, SOD1, FXR1, LRFN5, CPNE3, NAA15, CALCOCO2, EPB41L2, SYT14, NCEH1,
LYPD6, FYTTD1, YES1, CFAP97, LDHA, TEC, CASP3, CORIN, NXT2, C11orf24, RAC2, GNB1L, ADGRG6, BOP1, MYLK, NUP35, SOX11, ATP10D, P4HA1, CALU, RANBP6, ACSL3, TIFA, HSPA9, FHAD1,
PCMT1, HOMER2, CHID1, GOLGA6L9, EMC2, PRDX1, LBR, TAC4, FUBP3, RPH3AL, AKAP11, GUCY1B1, RND2, F2R, SCO1, STK26, MSRB3, DAAM1, NAT8, PROC, MAP2K3, CYB5R4, KIF16B, ZNF274, MPZ,
MCUB, FMN1, CRLF1, UIMC1, SACS, LIN7A, AGPAT2, COMMD10, DNAJA2, TBX22, GADD45A, PELO, ZNF83, SRGAP2B, HMOX2, PACRGL, RIPK2, NEK2, CHST11, RNF138, DCLK1, AGFG1, MTERF3, PDE8A, VWA5A,
AFG2A, NEIL2, PDIA6, SSBP1, SNX5, PRR14L, DDX10, ANXA1, PSMD1, CAMKK1, SLC19A2, WDR12, API5, BCAS4, RALB, CREB5, ADAM10, TPP2, AHCTF1, RYK, METTL15, STK32A, FBLN2, OR14I1, EMB,
IL4R, NR2C2AP, LRIG1, PEX13, ASL, WASHC5, UBLCP1, PSMA1, CD36, SELENOF, ZBTB11, GNAI1, SELENOI, NTS, EIF4B, ATF4, DHX32, STK24, ATF3, CDC42EP5, FKBP14, SLC45A3, STK4, PARP14, IVNS1ABP,
PTPRE, MID1IP1, KIFC3, TTF1, RAB11FIP2, DNAJC6, NTPCR, CDK7, ARHGEF6, JSRP1, TAX1BP1, MAP3K21, B4GALT1, SEPTIN10, NAMPT, GNS, HSPH1, SLK, TXNDC5, ADAM12, LTA4H, TBC1D1, RCBTB1, SFXN3, NSUN6,
GNG2, ITGBL1, ARHGAP12, MATCAP2, NUB1, NAA20, SLC35F5, USP15, TMEM50A, MRPL55, FLOT1, ZNF792, UBL4A, RET, MYOF, RHOU, SERTM2, MOCS2, DBT, ZNF813, RHOBTB3, ARMCX3, VTA1, RAB38, ARFIP1,
BICC1, LOC112694756, ALG13, CORO1C, ZEB2, MSN, OAZ1, DGKG, CEP20, SEC24D, MAPRE2, KIFAP3, AK7, KDM5B, OSBPL3, PLAT, GSN, SYNPO2, SIKE1, FAM171B, PPP1CC, SLC6A6, DLX5, TCF7L2, CBARP,
EMP1, ANGPTL1, COA1, AMIGO2, HMG20B, ABCA1, TSLIG2, CENPH, GARS1, ARL6, IFI16, CCT8, SLC35F3, PTGES3, FZD9, CLCN3, MEMO1, FURIN, HEATR1, GPR158, XPO1, TRIM16, ESRRA, ZNG1A, NMD3,
TMEM81, COLGALT2, HTR7, TRIM38, ERLIN2, B3GNT2, NAPG, PIK3CA, PREX1, ACSL1, SHTN1, SLC25A24, NRN1, TPST1, INTS2, CALM1, ITGA2, UFL1, TLR4, RFLNB, RMND5A, RIPOR2, SV2C, POSTN, PKIA,
CTTN, MBNL1, ZNF680, YOD1, ANKIB1, ERRFI1, HIP1R, FOXK1, ANKRD27, PRXL2A, MRPL39, ST6GALNAC3, SBNO1, AEBP2, PJA1, MORF4L2, NCOA4, POLR3G, NRCAM, USP12, TMEM106B, BET1, SLC7A11, ENO1, SUCLG2,
EIF2S1, TPMT, ASNS, FBH1, LPL, FERMT2, PANK3, POPDC2, ANKRD50, IRS2, DNAH6, SAMD4A, MMAB, KLHL36, RNF111, HSPE1, GPATCH11, THOC2, STON1, TKT, ST3GAL5, PPM1K, PRPS2, KDM7A, ARHGEF12,
HIBADH, CDPF1, DUSP6, MSH6, CCT5, ABCD3, POMP, FGFR1, RORA, B3GALNT2, COQ10B, CSDC2, ADIPOR2, MBOAT7, SNX2, WDR44, WIPF1, SSH2, TFPI, PTPN11, BCAT1, IFRD1, FMNL2, RPE, PPFIBP1,
KLHDC10, CCT2, UCHL1, STXBP5L, NAA25, SLCO4A1, GSTA4, KCND2, ADAM23, SCN9A, HMGCS1, RNF181, TBC1D4, GNA13, YARS1, PLIN4, ITGA1, RCN3, RALGPS2, PSAT1, KIAA0930, BPNT2, PLA2G4A, TARS3, TIMMDC1,
SCFD2, ATXN1, MRPL32, PPEF1, DEPTOR, NMT2, SYT7, NARS1, ENAH, MAP2K1, TJP2, LIN7C, MYO5A, OSBPL8, SLC35E4, BBIP1, PACSIN3, NPY, WDR3, MLXIPL, ELOVL5, PI15, EPRS1, ATP6V1E1, RND3,
GOLT1B, NPAS3, STRADB, GFM2, RIMOC1, NEDD4, GTPBP10, MED12, TMSB10, ETV4, COL19A1, SHOX2, NOP16, PNO1, RARS1, REXO2, MMD, FAM221A, NME7, IL7, CDCA7L, KLHL7, DDX56, ADGRF4, DOCK9,
JAKMIP1, COL6A2, RAPGEF5, ZNF770, TARBP1, ABI2, ALS2, UCHL3, CLVS2, SETD7, ANO4, DNAJC12, UCHL5, RPGRIP1L, CDC42EP1, SLC6A15, ASS1, SNAP23, CAP1, TBL3, SLC38A2, SKIC3, GAPVD1, CCDC50, ADAMTS3,
NIBAN2, ITGAV, KYAT1, ZFAND6, BUB1, FXYD5, LRCH2, IPMK, MRPS15, GHITM, CREM, TUBA1A, WDR35, BTBD3, SP140L, BRWD1, L3MBTL3, DARS1, TBCA, CIBAR1, AZIN1, HIF1A, SARS1, UACA, MIB1,
DIRAS1, RBM18, PRKAG2, LDLR, NPTX2, SSR1, ZPR1, LCA5, CLINT1, ATAD1, PTPRN, USO1, CADM1, TEX15, C1orf52, CHCHD6, GRB14, GIMAP2, SCYL2, RECQL, MOB1A, AP1AR, MED30, ZNF608, SCOC,
PLCH1, GDF15, TNFRSF12A, DCT, CDK8, TMA16, LATS2, PAIP2, UBE2V2, SRPX2, YIF1B, RNF152, MYCBP2, SPRY4, SLC2A13, TMEM41B, STOM, EPHA2, RSAD2, CXXC1, RBM46, CCDC169, PRSS23, CD55, CDR2,
ATAD2, SETD3, NUDCD1, NSMF, APLP2, TFRC, SEC14L1, LYST, PAQR3, PIK3C2A, NOC3L, KCTD20, SCG2, RAB1A, CTSC, PDE9A, TENM4, EEA1, CPOX, CCPG1, CACNA1G, WDR11, CCT3, ADAM9, PARG,
FGFR4, HAUS6, LTBP4, PSMC6, PRELID3B, SAMSN1, ELMO1, PRKCA, CCDC88A, HS3ST3B1, ATP8B3, HSPA13, PDE4D, ZNF440, AK1, WT1, LDHB, KLHL5, METAP2, CEP44, INPP5F, CTNNAL1, SLC38A1, ATG4C, IDH1,
NPR2, BTG3, ERO1A, MTX3, PSMA5, DUS4L, PTK2, FAM241A, PHLDA2, RSF1, IL6ST, VDAC1, IFI44, YWHAZ, CHMP1B, STAT3, SLC7A2, PCDHAC2, TUT7, CNN3, TMEM120B, TMEM38B, SLBP, PKN1, SNAPC3,
NGEF, KLHL9, S100A10, GCH1, CKS2, UTP3, KIDINS220, ODF2L, MYO10, TMEM135, ENOPH1, ISCA1, CCDC74A, TOMM20, ERI1, C8orf33, NUDT19, CPED1, HSPA4, INTS13, GCLM, EML4, SMAD5, DCAF13, MARS1,
YPEL5, MRPS9, SNRPF, AKR1C3, UBL5, TUBB2A, SSB, ETV5, DDAH1, IPO11, KPNA3, EGFL7, SYT4, ST3GAL6, UBA6, MTIF2, ABRAXAS1, TMEM231, BAG3, SLC16A1, BRWD3, SMYD3, ASF1A, STAT5B, FRY,
ALPK1, ALAS1, DPP8, ATL2, PPFIBP2, POLR2H, TRAF3IP2, SEPTIN2, ZNF706, LMAN1, VPS13A, HS2ST1, RBBP7, RPS6KA3, PUM3, RIOK2, ACTR3, TRIO, GOLGA6L10, CLDN12, DBF4, KCNH8, TMEM205, WRAP53, SRI,
GMCL1, GPN3, IARS1, PXDN, ZNF367, MDM2, HDDC2, SCD, RASA3, STAG2, DNAJC24, NUP133, DYDC2, SYTL4, TMEM126B, DNM1, MYO9B, KLHL8, BASP1, GK, CDC42SE1, SLC4A7, AMN1, NKD2, VAMP7,
IFT57, IWS1, ARL5A, EIF3B, BIN1, TCP1, LMNA, SVEP1, HSP90B1, COX17, DUSP14, NLN, OSGIN2, CCDC85A, NDUFA5, FAM89A, MYH15, SSH1, INTS12, ARL5B, EFR3A, CSDE1, MAP3K7, ICE1, CUL1,
MOXD1, IER3, SH2B3, NOL8, PURG, AP1S1, STAM, PRSS12, IQGAP2, ERC2, LPIN1, ARPC5, COMMD8, KLHL4, FAR1, ETNK1, SDCBP, PALMD, MXRA7, TMTC4, SPDL1, COLEC12, PRKAR2B, GALNT10, HSPD1,
PCDH18, PRPF40A, SRPK1, ANXA7, CLIP4, PDIA4, RNASEL, CORO2A, KDM1B, HCN1, ECI2, PYCR1, ZCCHC7, RIDA, TMEM87B, FBN1, CEP290, KLHL13, GDA, IBTK, PER1, AARS1, MICALL2, RNGTT, CXADR,
ST13, PLCL1, MYLIP, FEZ2, RAB3IP, NCS1, AVL9, PLCB4, ELP2, MAK16, SPRY2, MCFD2, CDC14A, RCN1, KCNS3, TBPL1, CEBPB, TMX1, SCAMP1, SRP54, XPOT, MALSU1, ACSL4, UNC5C, HBS1L,
FKBP4, RAB10, SORD, LRRTM1, SERPINE2, SLITRK5, PARP8, LY6E, GAGE2A, HS3ST3A1, NEK6, PINX1, HECA, USP32, MRE11, ARHGAP26, ZNF672, CFH, KIF9, NPAS2, RABGGTB, GPSM2, PTX3, SLAIN2, KIF14,
REPS1, LZTS1, RORB, TBC1D7, SENP5, SCN4A, COL28A1, RBAK-RBAKDN, NOAZFP, TMEM67, S100A11, CRABP2, ECM1, ABCE1, LDHD, CMPK2, PDXK, TOMM34, GINS3, GABPA, STXBP5, MAFF, FANK1, VAT1, FAM20B,
TMC6, POLG2, MSX1, GFPT1, AHR, UAP1, EBNA1BP2, CORO1A, A4GALT, CTSB, IQCB1, GSR, ARSJ, POLD4, C21orf91, SEMA3C, GALNT1, LRP8, H4C15, CCSAP, FASTKD1, METTL27, ETF1, DTWD1, MRPL19,
GSKIP, CD68, CNOT7, DIMT1, NUP107, HYDIN, PDE4B, STX8, TMEM65, GNG11, UTP18, TXNRD1, WDFY1, ERICH1, CASP8, GRM8, ITGB1, LECT2, KIF21B, STRBP, MYCN, GCLC, GREM2, PPP1R2, EIF2AK4,
CLIP2, GALNT11, VGF, IPO7, DGKD, RUMY3, CAPN6, SNX9, ZNF195, B4GALT4, ALDH3A2, MAGEB2, RPS10-NUDT3, FOSL1, AAK1, SLC39A8, DPEP1, ADAM19, AHCYL1, HEXB, TASOR, SCGB1D1, ITGB8, ALDH1A3, ACSBG1,
LRRC8D, NAPB, PIGX, DYNLT1, AMPD2, SLC17A5, PLXNA2, FNDC3A, CPA4, CACNA1H, STIP1, KIF3B, PLPPR5, CCNC, FAH, NBEA, OGDHL, MTFR1, PPP1R26, MTAP, ZNF845, GDAP2, RPF1, IMP4, IRF3,
GJA1, RAB31, GNL2, PRMT3, FDFT1

Gene list: GSE130401 4 V 0 TRAMETINIB HUMAN
Study: GSE130401
